# Alogliptin

Organism: Homo sapiens
Source: Enrichr library Proteomics Drug Atlas 2023
Set type: proteins whose abundance changes after treatment with a compound
Resource: https://www.nature.com/articles/s41587-022-01539-0

Up-regulated or higher (143):
ABCA3, ACSL6, ADGRL1, AGTPBP1, AHDC1, ANKRD2, ARHGEF40, ARL14EPL, ATXN2, BAIAP2, C7, CALM2, CAND2, CAV1, CCDC170, CCNF, CCNYL1, CDKN3, CENPE, CETN1, CHCHD4, COMMD2, CTDNEP1, CTTN, DDX46,
DESI1, DNAAF2, DOHH, DSTYK, DUSP22, E2F8, EHF, ELK4, ERCC8, ETAA1, F3, FAM117A, FAM177A1, FAM20C, FAM241A, FBXO44, FGB, FGD4, FGF2, FLII, FPGT, FUBP1, GATA2, GINS2, GMCL2,
GPN1, GREB1, HAUS7, HGH1, HMCN1, HNRNPU, HSF2, ING3, IQCB1, IQCJ-SCHIP1, KCNK1, KIAA0753, KLHL15, LMBR1, LRP12, LRRC28, LSM11, LYPLA1, MAD2L1BP, MAGEA12, MCFD2, MDP1, METAP1D, METAP2, METTL6,
MSL2, MYL6, MYO18B, NAA50, NCOR1, NDOR1, NDUFAF6, NFU1, NIPA2, NOP10, NOP16, NR1D2, NR2C1, NUP62, OIP5, PCDHGA10, PER2, PHLPP1, PKHD1, PLK1, POLR2I, PPP1R2, PPT2, PRDM4, PRIMPOL,
PROM1, PRR36, PRSS12, PSMC3IP, RABEP1, RAD23B, RBM4B, RPLP1, RPS21, RWDD1, SDF2L1, SELENOW, SENP6, SET, SLC16A3, SLC25A40, SMIM19, SMIM26, SNRPC, SNX13, SPC24, SPPL2A, SRD5A3, SYAP1, TAF4B,
TAF9B, TIGD5, TMEM109, TMSB10, TNFRSF21, TNNC2, TRIM23, TRIM9, TSR2, UBE2A, UBE2R2, UCK1, UQCRH, USP22, ZNF580, ZNF670, ZNF8, ZNF92

Down-regulated or lower (146):
ADCY6 AGAP2 ALG12 ANGPTL4 AREL1 ARHGEF4 ARL8A ARMC7 ATE1 ATL1 ATP13A2 ATP2A1 ATP5PF BHLHE40 BTBD7 CDC26 CDC42EP3 CENPT CES3 CHST7 CLTCL1 CMC2 CNEP1R1 COL14A1 CTSL
CYBA DAD1 DAP DHRS1 DLG1 DNAH2 DNAH5 DOLPP1 DPP8 ELL3 ENPP5 EPHX4 ERBB4 ESPN FAAP24 FAM133A FAM171B FOSB FURIN GDF15 GGPS1 GLI4 GLRX HERC3 HEXD
HSD11B2 IGFN1 IL17RB INHBA ITGB3BP ITGB8 KDELR2 KDM4C KDM6B KRTCAP3 LACC1 LCP1 LIPH LZTS1 MADD MBOAT7 MERTK MIB2 MRC2 MTSS2 MYO7B NDUFS4 NIPA1 NNT NOTCH3
NR4A1 NRP1 NUDT18 OSTM1 OTC P4HA1 PACRGL PBLD PCDH1 PDE5A PFKFB1 PFKFB4 PLA2G6 PLEKHB1 PLEKHG5 PLPP6 PPP1R14B PRDM16 PRXL2C PTK6 RAB6D RABGAP1L RBKS RIBC2 RIPK4
RNF135 RNF139 RPL26 SEC61B SGSH SGSM3 SIRT3 SLC1A1 SLC25A14 SLC30A3 SLC49A4 SLC66A2 SLC71A2 SOX12 SP100 SPEG SPPL2B STARD3NL SYN2 SYNPO TCAIM TESC TM7SF2 TMEM160 TMEM222
TMEM242 TMEM87B TRAF3IP2 TSPAN15 TSPAN9 TSPYL2 USP19 USP30 USP53 VAMP8 WWC3 YPEL5 YY1AP1 ZC3H6 ZCCHC24 ZDHHC8 ZFYVE1 ZHX3 ZNF160 ZNF250 ZNF672
